BRD-A13084692_troglitazone_HT115_6.0_h_10.0_um
Homo sapiens, Harmonizome dataset LINCS L1000 CMAP Signatures of Differentially Expressed Genes for Small Molecules

Set type: small molecule perturbation
Association: gene-small molecule associations by differential expression of gene following small molecule perturbation
Measurement: gene expression by L1000 assay

Increased expression (84):
- CRISP3 (cysteine rich secretory protein 3)
- FABP6 (fatty acid binding protein 6)
- MPO (myeloperoxidase)
- SERPINE2 (serpin family E member 2)
- FBN1 (fibrillin 1)
- DDX3Y (DEAD-box helicase 3 Y-linked)
- LTF (lactotransferrin)
- MAGEA3 (MAGE family member A3)
- NTRK2 (neurotrophic receptor tyrosine kinase 2)
- KDM5D (lysine demethylase 5D)
- IGKV1-5 (immunoglobulin kappa variable 1-5)
- FOLR1 (folate receptor alpha)
- C3 (complement C3)
- PIR (pirin)
- PRAME (PRAME nuclear receptor transcriptional regulator)
- KLF5 (KLF transcription factor 5)
- PNN (pinin, desmosome associated protein)
- HMGCS2 (3-hydroxy-3-methylglutaryl-CoA synthase 2)
- MSRA (methionine sulfoxide reductase A)
- IGKV4-1 (immunoglobulin kappa variable 4-1)
- CCT6A (chaperonin containing TCP1 subunit 6A)
- CPB1 (carboxypeptidase B1)
- BTG1 (BTG anti-proliferation factor 1)
- PRKAR2B (protein kinase cAMP-dependent type II regulatory subunit beta)
- CD74 (CD74 molecule)
- TXNIP (thioredoxin interacting protein)
- SNX11 (sorting nexin 11)
- TNFSF10 (TNF superfamily member 10)
- NR3C1 (nuclear receptor subfamily 3 group C member 1)
- LAPTM4B (lysosomal protein transmembrane 4 beta)
- KLHL21 (kelch like family member 21)
- LXN (latexin)
- IGKC (immunoglobulin kappa constant)
- NEB (nebulin)
- ATP2C1 (ATPase secretory pathway Ca2+ transporting 1)
- CD164 (CD164 molecule)
- SGK1 (serum/glucocorticoid regulated kinase 1)
- GALC (galactosylceramidase)
- SRGN (serglycin)
- MSMB (microseminoprotein beta)
- JCHAIN (joining chain of multimeric IgA and IgM)
- TRIM22 (tripartite motif containing 22)
- CCL19 (C-C motif chemokine ligand 19)
- JAG1 (jagged canonical Notch ligand 1)
- CXCR4 (C-X-C motif chemokine receptor 4)
- GSTM3 (glutathione S-transferase mu 3)
- AQP1 (aquaporin 1 (Colton blood group))
- ARID1A (AT-rich interaction domain 1A)
- TSPYL5 (TSPY like 5)
- IFITM1 (interferon induced transmembrane protein 1)
- SEC14L1 (SEC14 like lipid binding 1)
- GYPC (glycophorin C (Gerbich blood group))
- C1S (complement C1s)
- CCN3 (cellular communication network factor 3)
- ELANE (elastase, neutrophil expressed)
- IGFBP7 (insulin like growth factor binding protein 7)
- FBXO11 (F-box protein 11)
- IGHD (immunoglobulin heavy constant delta)
- MAP4K3 (mitogen-activated protein kinase kinase kinase kinase 3)
- ANXA1 (annexin A1)
- SEC63 (SEC63 protein translocation regulator)
- PIP (prolactin induced protein)
- FHL1 (four and a half LIM domains 1)
- HIPK1 (homeodomain interacting protein kinase 1)
- HLA-DQA1 (major histocompatibility complex, class II, DQ alpha 1)
- DRC9 (dynein regulatory complex subunit 9)
- ADM (adrenomedullin)
- MTCL1 (microtubule crosslinking factor 1)
- 1060P11.3
- ZNF512B (zinc finger protein 512B)
- EIF1AY (eukaryotic translation initiation factor 1A Y-linked)
- NIPSNAP2 (nipsnap homolog 2)
- ALDH1A1 (aldehyde dehydrogenase 1 family member A1)
- IGFBP2 (insulin like growth factor binding protein 2)
- TIMP1 (TIMP metallopeptidase inhibitor 1)
- IGHM (immunoglobulin heavy constant mu)
- GSTA1 (glutathione S-transferase alpha 1)
- A2M (alpha-2-macroglobulin)
- RPS4Y1 (ribosomal protein S4 Y-linked 1)
- TSC22D1 (TSC22 domain family member 1)
- IGL (immunoglobulin lambda locus)
- CXCL9 (C-X-C motif chemokine ligand 9)
- NFE2L1 (NFE2 like bZIP transcription factor 1)
- ITGA6 (integrin subunit alpha 6)

Decreased expression (63):
- ADAMTS5 (ADAM metallopeptidase with thrombospondin type 1 motif 5)
- AMOTL2 (angiomotin like 2)
- ARF3 (ARF GTPase 3)
- ARPC4 (actin related protein 2/3 complex subunit 4)
- ASS1 (argininosuccinate synthase 1)
- ATP5MG (ATP synthase membrane subunit g)
- BID (BH3 interacting domain death agonist)
- CANT1 (calcium activated nucleotidase 1)
- CCL20 (C-C motif chemokine ligand 20)
- CCN1 (cellular communication network factor 1)
- CDC42BPA (CDC42 binding protein kinase alpha)
- CDKN1B (cyclin dependent kinase inhibitor 1B)
- CDKN2A (cyclin dependent kinase inhibitor 2A)
- CLDN3 (claudin 3)
- CLDN4 (claudin 4)
- CNDP2 (carnosine dipeptidase 2)
- CRABP2 (cellular retinoic acid binding protein 2)
- CRIP1 (cysteine rich protein 1)
- CRK (CRK proto-oncogene, adaptor protein)
- CXCL5 (C-X-C motif chemokine ligand 5)
- EEF1D (eukaryotic translation elongation factor 1 delta)
- FBP1 (fructose-bisphosphatase 1)
- FIS1 (fission, mitochondrial 1)
- GHITM (growth hormone inducible transmembrane protein)
- GNAS (GNAS complex locus)
- HEATR1 (HEAT repeat containing 1)
- HLA-DQB1 (major histocompatibility complex, class II, DQ beta 1)
- HNMT (histamine N-methyltransferase)
- INAVA (innate immunity activator)
- KRT7 (keratin 7)
- LITAF (lipopolysaccharide induced TNF factor)
- LMO3 (LIM domain only 3)
- LPCAT1 (lysophosphatidylcholine acyltransferase 1)
- LTB (lymphotoxin beta)
- LY6E (lymphocyte antigen 6 family member E)
- MDFIC (MyoD family inhibitor domain containing)
- MRPS16 (mitochondrial ribosomal protein S16)
- MX2 (MX dynamin like GTPase 2)
- NDUFB8 (NADH:ubiquinone oxidoreductase subunit B8)
- NETO2 (neuropilin and tolloid like 2)
- NFIB (nuclear factor I B)
- NPC2 (NPC intracellular cholesterol transporter 2)
- PDZRN3 (PDZ domain containing ring finger 3)
- PGAM1 (phosphoglycerate mutase 1)
- PI3 (peptidase inhibitor 3)
- PTEN (phosphatase and tensin homolog)
- PTPRK (protein tyrosine phosphatase receptor type K)
- PUF60 (poly(U) binding splicing factor 60)
- RAB25 (RAB25, member RAS oncogene family)
- RAMP1 (receptor activity modifying protein 1)
- RBM47 (RNA binding motif protein 47)
- RGS10 (regulator of G protein signaling 10)
- RGS2 (regulator of G protein signaling 2)
- RPL38 (ribosomal protein L38)
- RPS11 (ribosomal protein S11)
- RUBCNL (rubicon like autophagy enhancer)
- SAMD4A (sterile alpha motif domain containing 4A)
- SPINK1 (serine peptidase inhibitor Kazal type 1)
- TES (testin LIM domain protein)
- TIMM8B (translocase of inner mitochondrial membrane 8 homolog B)
- TMSB15A (thymosin beta 15A)
- WASHC4 (WASH complex subunit 4)
- XIST (X inactive specific transcript)
